trichostatin A-4112
Homo sapiens, Harmonizome dataset CMAP Signatures of Differentially Expressed Genes for Small Molecules

Set type: small molecule perturbation
Association: gene-small molecule associations by differential expression of gene following small molecule perturbation
Measurement: gene expression by microarray

Increased expression (99):
- ACSBG1 (acyl-CoA synthetase bubblegum family member 1)
- ADD3 (adducin 3)
- ADM (adrenomedullin)
- ADRB2 (adrenoceptor beta 2)
- AHNAK2 (AHNAK nucleoprotein 2)
- AKAP12 (A-kinase anchoring protein 12)
- ARMCX2 (armadillo repeat containing X-linked 2)
- BAIAP3 (BAI1 associated protein 3)
- CA5B (carbonic anhydrase 5B)
- CCN2 (cellular communication network factor 2)
- CCNA1 (cyclin A1)
- CDC42EP3 (CDC42 effector protein 3)
- CDKN2D (cyclin dependent kinase inhibitor 2D)
- CEP112 (centrosomal protein 112)
- CLGN (calmegin)
- CRISPLD2 (cysteine rich secretory protein LCCL domain containing 2)
- CSRP2 (cysteine and glycine rich protein 2)
- CXADR (CXADR cell adhesion molecule)
- CYLD (CYLD lysine 63 deubiquitinase)
- CYP46A1 (cytochrome P450 family 46 subfamily A member 1)
- CYRIA (CYFIP related Rac1 interactor A)
- DHRS2 (dehydrogenase/reductase 2)
- DIXDC1 (DIX domain containing 1)
- DLX2 (distal-less homeobox 2)
- DNAI7 (dynein axonemal intermediate chain 7)
- DNAJC12 (DnaJ heat shock protein family (Hsp40) member C12)
- DNAJC6 (DnaJ heat shock protein family (Hsp40) member C6)
- DPYSL4 (dihydropyrimidinase like 4)
- EFNB3 (ephrin B3)
- ELOVL4 (ELOVL fatty acid elongase 4)
- EPOR (erythropoietin receptor)
- FAM13A (family with sequence similarity 13 member A)
- FKBP1B (FKBP prolyl isomerase 1B)
- FSCN1 (fascin actin-bundling protein 1)
- FYN (FYN proto-oncogene, Src family tyrosine kinase)
- GEM (GTP binding protein overexpressed in skeletal muscle)
- GFPT2 (glutamine--fructose-6-phosphate transaminase 2)
- GLDC (glycine decarboxylase)
- GLRX (glutaredoxin)
- GRK5 (G protein-coupled receptor kinase 5)
- HEY1 (hes related family bHLH transcription factor with YRPW motif 1)
- HOXA1 (homeobox A1)
- IFIT1 (interferon induced protein with tetratricopeptide repeats 1)
- IL1RAP (interleukin 1 receptor accessory protein)
- KIF5C (kinesin family member 5C)
- KIFAP3 (kinesin associated protein 3)
- LIMCH1 (LIM and calponin homology domains 1)
- MAP1B (microtubule associated protein 1B)
- MAPRE2 (microtubule associated protein RP/EB family member 2)
- MAST3 (microtubule associated serine/threonine kinase 3)
- MLF1 (myeloid leukemia factor 1)
- MMD (monocyte to macrophage differentiation associated)
- MUC3B (mucin 3B, cell surface associated)
- NAP1L3 (nucleosome assembly protein 1 like 3)
- NPC1 (NPC intracellular cholesterol transporter 1)
- NRTN (neurturin)
- NXN (nucleoredoxin)
- PADI3 (peptidyl arginine deiminase 3)
- PBXIP1 (PBX homeobox interacting protein 1)
- PDE4DIP (phosphodiesterase 4D interacting protein)
- PIK3CD (phosphatidylinositol-4,5-bisphosphate 3-kinase catalytic subunit delta)
- PKNOX2 (PBX/knotted 1 homeobox 2)
- PLLP (plasmolipin)
- PRPH (peripherin)
- PSMB9 (proteasome 20S subunit beta 9)
- RALGPS1 (Ral GEF with PH domain and SH3 binding motif 1)
- RGCC (regulator of cell cycle)
- RGL1 (ral guanine nucleotide dissociation stimulator like 1)
- RGS2 (regulator of G protein signaling 2)
- RNASE4 (ribonuclease A family member 4)
- RND1 (Rho family GTPase 1)
- RPL3L (ribosomal protein L3 like)
- RUNDC3B (RUN domain containing 3B)
- SAT1 (spermidine/spermine N1-acetyltransferase 1)
- SELENOP (selenoprotein P)
- SERPINB5 (serpin family B member 5)
- SERPINB9 (serpin family B member 9)
- SERPINI1 (serpin family I member 1)
- SH3GL3 (SH3 domain containing GRB2 like 3, endophilin A3)
- SIRT4 (sirtuin 4)
- SLC17A7 (solute carrier family 17 member 7)
- SLC1A1 (solute carrier family 1 member 1)
- SORBS1 (sorbin and SH3 domain containing 1)
- ST3GAL5 (ST3 beta-galactoside alpha-2,3-sialyltransferase 5)
- STXBP1 (syntaxin binding protein 1)
- SYNE3 (spectrin repeat containing nuclear envelope family member 3)
- SYT11 (synaptotagmin 11)
- TBXA2R (thromboxane A2 receptor)
- TUFT1 (tuftelin 1)
- USP2 (ubiquitin specific peptidase 2)
- VWA5A (von Willebrand factor A domain containing 5A)
- WDR19 (WD repeat domain 19)
- WDR47 (WD repeat domain 47)
- WIPI1 (WD repeat domain, phosphoinositide interacting 1)
- ZBTB18 (zinc finger and BTB domain containing 18)
- ZCCHC24 (zinc finger CCHC-type containing 24)
- ZDHHC11 (zDHHC palmitoyltransferase 11)
- ZNF10 (zinc finger protein 10)
- ZNF204P (zinc finger protein 204, pseudogene)

Decreased expression (100):
ACKR3 ADGRA3 ADNP ADRA2C AKAP8 ALOX12P2 AP5S1 BANP BATF BCAR3 BRINP3 CALHM2 CBFA2T3 CCND1 CHKB CIAO3 CLCF1 COIL CTCF DKK1 EFNA1 EGR3 FAM30A FJX1 FKBP10
FOXA1 GABPB1 GMEB1 GPR87 GTF2I HIRIP3 IGFBP4 INHBB IRS1 IRX5 ITPKB KAT2A KCNN4 KEAP1 LMNB1 LRFN4 LRRC41 LY6G5C MACROH2A2 MED15 MEPCE METTL8 MRM1 MSL1 MYC
NFIC NRIP1 OSMR P2RY6 PAGR1 PHLDA3 PLEKHM2 POGK PRR15L RASGRP1 RBM23 SEMA4C SETD1B SFMBT1 SIDT1 SLC29A2 SMAGP SMG9 SREK1 SRSF4 ST6GALNAC2 STC2 TLCD3A TMEM268 TNFRSF1A
TRIB3 TRIM16 TRIM8 TRMT2A TRPS1 TSKU UBL4A UBTF WDR74 XBP1 YAP1 YJU2 ZBED1 ZFHX3 ZFP36L2 ZHX2 ZIC1 ZMIZ1 ZNF254 ZNF586 ZNF668 ZNF672 ZNF692 ZNF787 ZNHIT2
